NES144 Changed Genes In Cerebellum Of 4 Mon A39 HD Mice GSE3248
Mus musculus, Enrichr library HDSigDB Mouse 2021

Study: GSE3248
Set type: gene signatures collected for Huntington's disease research
Resource: https://www.hdinhd.org/

Genes (42):
- Fam117a (family with sequence similarity 117, member A)
- Alcam (activated leukocyte cell adhesion molecule)
- Rpl37rt (ribosomal protein L37, retrotransposed)
- Kctd12 (potassium channel tetramerisation domain containing 12)
- Cidea (cell death-inducing DNA fragmentation factor, alpha subunit-like effector A)
- Gad1 (glutamate decarboxylase 1)
- Tmem119 (transmembrane protein 119)
- Rgs8 (regulator of G-protein signaling 8)
- Calb2 (calbindin 2)
- Ywhah (tyrosine 3-monooxygenase/tryptophan 5-monooxygenase activation protein, eta polypeptide)
- Ppp1r17 (protein phosphatase 1, regulatory subunit 17)
- Nr4a2 (nuclear receptor subfamily 4, group A, member 2)
- Hspa2 (heat shock protein family A (Hsp70) member 2)
- Calb1 (calbindin 1)
- Neurod1 (neurogenic differentiation 1)
- Nsg1 (neuron specific gene family member 1)
- Aldoc (aldolase C, fructose-bisphosphate)
- Fam107b (family with sequence similarity 107, member B)
- Atp2a3 (ATPase, Ca++ transporting, ubiquitous)
- Cbx4 (chromobox 4)
- Itpr1 (inositol 1,4,5-trisphosphate receptor 1)
- Atp2a2 (ATPase, Ca++ transporting, cardiac muscle, slow twitch 2)
- Inpp5a (inositol polyphosphate-5-phosphatase A)
- Snrk (SNF related kinase)
- Psme1 (proteasome (prosome, macropain) activator subunit 1 (PA28 alpha))
- Plp1 (proteolipid protein (myelin) 1)
- Basp1 (brain abundant, membrane attached signal protein 1)
- Nab2 (Ngfi-A binding protein 2)
- Mogat2 (monoacylglycerol O-acyltransferase 2)
- Marcks (myristoylated alanine rich protein kinase C substrate)
- Col18a1 (collagen, type XVIII, alpha 1)
- Kalrn (kalirin, RhoGEF kinase)
- Cdkn1c (cyclin dependent kinase inhibitor 1C)
- Uchl1 (ubiquitin carboxy-terminal hydrolase L1)
- Eomes (eomesodermin)
- Pcp4 (Purkinje cell protein 4)
- Atl2 (atlastin GTPase 2)
- Btg1 (BTG anti-proliferation factor 1)
- Mmp17 (matrix metallopeptidase 17)
- Homer3 (homer scaffolding protein 3)
- Igfbp5 (insulin-like growth factor binding protein 5)
- Kcnma1 (potassium large conductance calcium-activated channel, subfamily M, alpha member 1)
